CRCGN015_MCF10A.TP53.M_24H:K10
Homo sapiens, Harmonizome dataset Carcinogenome Chemical Perturbation Carcinogenicity Signatures

wortmannin 10.0 um perturbation at 24 h in MCF10A.TP53.M (Carcinogenome)

Set type: small molecule perturbation
Association: gene-small molecule perturbation associations by differential expression of gene following small molecule perturbation
Measurement: gene expression by L1000 assay

Increased expression (1000):
IL1B, CXCL2, UBQLN2, ST6GALNAC2, PTGS2, VAT1, PKIG, FHL2, TNIP1, DYRK3, SQOR, ABHD6, LOC122526780, KLHL9, ABL1, TMEM50A, FAT1, RELB, NR3C1, RAB11FIP2, RUSC2, TRIB1, SOX4, RNF19A, LRP10,
TPM1, LIMS2, GPR137B, ABCG1, TP53BP2, LTC4S, SLCO3A1, BDKRB2, MYL9, DNMT3A, KLF4, UBE2L6, POLD4, IL1A, SLC2A6, GADD45A, EBLN2, FLCN, BPHL, CHIC2, DBN1, UGDH, ZNF358, COG7, LAMC2,
KDM6B, DRC3, OAS2, TIPARP, DDRGK1, PDGFA, AHNAK2, MISP, CALCOCO1, MARCHF2, SLC17A5, CXCL3, WDTC1, TIMP2, ELMO3, SPHK1, GAS6, ADIRF, INHBA, ITFG1, RING1, CLCN7, HIF1A, IKBKE, PNPLA3,
ZMIZ1, PACS2, CCDC92, NOP53, PLK3, GRB7, LAMB3, TRIM56, GEMIN8, ADRB2, CPNE7, KLHL24, SCCPDH, SLC16A2, NLRX1, MAFG, EIF3L, CDH22, PRKRIP1, MAF, CHST15, RALGDS, RIGI, GARRE1, EGFL8,
GABARAPL2, JAG1, GDPD5, MMP24OS, OPTN, SHARPIN, KLHL27, YPEL5, TRIM8, KIAA0930, TICAM1, CRIM1, TMEM212, SQSTM1, FBXW4, HS1BP3, RIPK4, N4BP1, ZC3H12A, ARID5A, STX4, DTX2, CSNK1E, SIAH1, MYC,
CALHM2, TRMT1L, PIGU, ATOSB, PRELP, SPSB1, ALDH5A1, CDC42EP1, CCDC30, THBS3, F2RL1, ZFHX3, HERC6, LARP6, ITGA2, CAVIN1, ZNF354A, SEMA5A, GID4, RSAD2, NVL, VPS51, TUBAL3, LRCH3, CTSF,
DNAI4, AMOTL2, MEAK7, ZBTB22, RBKS, EPN2, CARD10, CCDC85B, DKK3, PMP22, CAMK1D, ZSCAN9, PTPRS, CUTA, KEL, TAPBP, HSF2BP, CYB5R3, EIF2D, AGBL5, SPATA2L, PODNL1, CREB5, DEGS1, MBTD1,
CD9, PAFAH2, PLEKHO2, RPAP2, NOPCHAP1, GRIN2A, R3HDM4, TNFAIP8L2-SCNM1, SH2B2, WDR13, MOCS1, CDCP1, DOCK1, GHR, CFDP1, MAFF, TMEM40, IFFO1, TMEM63A, ZNF506, NFKBIL1, SAMD9, IL6, CPT1B, LOXL1,
MICAL1, ETHE1, CCN5, GREM1, ACKR3, OAS3, PTHLH, IDUA, DNAAF11, ZFYVE26, TACR2, PDZK1IP1, AP4M1, EPAS1, CLIP2, BAG1, TNS4, CCL3L3, MVP, TPRA1, SPATA20, JAG2, FCHO1, RNF19B, RAI14,
SUGCT, ABL2, ZNF91, DVL3, EIF2B4, RGS9BP, ARHGEF2, RAB6B, MN1, IRF7, ZKSCAN1, PACS1, GRAMD4, CELSR2, CATSPER2, NSD3, PTK2B, IER5, LGALS9C, BCL2L1, ISG15, MSLN, FHIP2B, JHY, WFS1,
CACFD1, MED9, LY6G6C, CNNM2, PRR7, SERPINE1, IFIT2, STUM, IRF6, ATP8B1, PLEKHG3, PABPC3, ARHGEF17, ATF3, NEK11, RELA, IFIT3, IGF1R, PARP6, ROBO3, PPP2R3A, DIP2A, SLC67A1, INF2, HMBOX1,
DMTN, ARL4C, CD22, IRF9, EIF4A2, CSF1R, TTLL1, MYH9, ZNF696, IGBP1, CDKN2B, BCORL1, MARK4, NUP153, RRAS, UCN, NOTCH1, HMGA2, AMN, MUC13, PIEZO2, PPP2R5B, DOK7, DNAJC4, CX3CL1,
MXI1, STXBP1, SGCE, ISYNA1, ASIC1, SBDS, ELF4, GRN, CCL4, IRS1, MX1, PHF20L1, EXO5, HTRA1, RGPD1, EIF3G, LCAT, KLF1, BCAR3, TASL, ZBED1, VPS13B, PHF21A, IRF2BP1, VASP,
BSDC1, IFI44L, BCL2A1, ZNF281, DENND3, CTAG2, CIDEA, LUZP1, PLA2G6, EFNB1, AMPD3, CERT1, MUC5AC, ADAP2, HAUS2, STK38, DCAF4, ZNF500, ARSA, INO80B, MMUT, COL17A1, GPX4, CPLANE2, FOLR3,
LPXN, ZBTB7A, DUSP4, TPST2, MICAL3, FOXJ2, MAST4, STXBP2, HECTD4, IL24, TGFA, BTN3A3, ARHGAP29, HMGXB3, PATJ, ITGA5, LITAF, IL23A, LIN37, DLX2, MAPKBP1, EFNA1, TRIM36, CRTAC1, P2RX4,
MGLL, IFI6, NADSYN1, STYXL1, CFB, PINK1, VCL, RAB11FIP1, ACTR8, NRIP2, APBA2, DDA1, KCNB1, TMCC2, KIF3C, HIVEP1, CREBL2, TXNRD3, L2HGDH, EML1, NPR1, SULF1, LRRC61, RHOG, COLQ,
EDN1, PXDC1, LDLRAD4, GCC1, WNT5B, ULK1, CEP104, EIF4EBP3, REEP2, ANTKMT, TAOK1, EFR3B, KIF3A, TIMM50, POLH, PBLD, CDIPT, LOC124904942, SWAP70, TAL1, GFOD2, FOXO4, EHD1, PSEN2, IFT38,
FRMD4A, QARS1, OSBP2, PGAP3, LYL1, WNT16, ZNF778, MNT, C6orf89, LOC127933115, EML3, ZRSR2, CCL5, PRR5, KATNB1, DOC2B, KIFC3, IQCB1, SMAD7, BCL7A, CUEDC2, SLC6A9, FZD10, PSG6, P4HTM,
PGAP4, WNT6, BBLN, TERF2IP, DAPP1, DGAT1, MFAP5, PODXL2, RNF44, CEBPE, OR3A3, CSPP1, FGFR4, LRRK1, DCAF10, ANGPTL2, LRRC37A3, OSBPL2, KCTD17, CFLAR, PRICKLE3, SHFL, EBF2, NRDE2, IRGQ,
AAMDC, VEGFC, TRPV1, EPN3, CAVIN3, IER3, AVEN, FOXF2, HLA-E, FBLN2, IVNS1ABP, SPINT1, IRF1, POMGNT1, HSD17B1, TANC2, CA6, KREMEN2, TFAP2A, RBM41, PPP1R9A, HCFC1R1, SEC14L4, ABCA2, PI4K2A,
SRD5A2, WNK1, RFNG, ZNF669, MACO1, COA7, ICAM5, LHFPL2, ZNF155, TMPRSS3, CCDC51, MID2, RRAGB, CPSF4, DSPP, NHERF4, MOK, UBA7, IL4R, GPR153, WSB1, H2AC19, SLC44A1, IL36G, SARM1,
PRKX, UNC13A, SSH1, GSDMB, PSG5, SNCA, ARHGAP25, HOXA3, CSF2, SERF1A, ELL, GDI1, HPS4, CLBA1, ZNF611, WNT11, RNF170, RLIM, FRMPD1, CSF3, ZNF706, HCAR3, CDC42EP2, RIPK1, BMP2,
GSDME, HCCS, BIK, ZNF514, LRP6, TES, MINDY3, PLEKHF1, TPPP, GJD3, ZBTB10, PDZD7, SYNPO, CTF1, ZNF688, MYO18A, ANKRD11, KLK5, TAAR5, CIRSR, CNPY4, HSPA1B, CNKSR3, SHC2, CRX,
OBP2B, GAA, INPP4B, MSH3, MAP1B, RBM22, ZNF668, TTC17, OLFML2A, TRIM29, RCL1, FXYD3, RNF25, ERCC1, SPEG, FKBP8, IL11, OR10H1, FGF3, ZFP69B, RIN2, TECPR2, SLC16A8, KCNMA1, SLC48A1,
CCRL2, REM1, STX3, NPC1L1, MMP3, SYT17, SEPTIN5, GPATCH2L, PIK3C3, CD80, NPDC1, TSPAN4, TSC2, CYP2C19, CNN1, EHMT2, DCAKD, PSG2, ADA, AOC2, KCNA5, ZNF337, EFNB3, PHC1, MSI1,
TMEM184C, NFKB1, IFT140, PGLS, PLEKHM1, PLEKHM2, GSTA3, SLC26A1, PI3, BTBD7, LHB, ZNF665, SUSD6, PNRC1, NAIP, FAABTP, HUNK, OBP2A, MRNIP, MMRN2, TMEM161A, CCL14, TLE6, SP100, GPRC5D,
ZNF235, MYH11, MAP3K11, PLCH2, YPEL1, RAPGEF2, LTBP4, FST, PADI2, EHD3, PITX3, KLK1, EP300, MEGF6, SCIN, ZNF660-ZNF197, BNC1, GATA2, DCP1A, SFXN3, NGF, SOD2, HAAO, ARHGEF10, SLC6A1,
FN1, IGFALS, TMEM140, IL15RA, CCDC40, TLN1, MAP7D3, SERPINB2, PALM2AKAP2, AMIGO2, FSTL4, SLC22A4, NDST2, SERGEF, PLEK2, FEM1C, LRRC8E, PRRX2, MATN1, MEX3C, ATP6V0D1, SDK2, MAP4, CYP24A1, SREK1IP1,
CAMK2N1, NDRG1, CD37, RASA2, AP1G2, DAB2, ERLIN2, TGFB1I1, PER2, TULP1, ATP2B1, ASS1, PHKG2, UBXN1, CNTN2, PKP1, ARL2, ERC2, PDE9A, ZNF222, SLC12A2, MPPED1, GNA15, PLEKHS1, TWNK,
KLF6, RNF123, ZIM3, RHCE, TEX264, FABP2, LMTK1, TSR3, PGF, HRK, TNFAIP1, LDOC1, TENT2, PLPP2, MCC, ZG16, AXL, PSORS1C1, EPHA2, RAP1GAP, PLXNB2, STK10, B3GNT3, AICDA, RNF125,
FRMD4B, BAG6, KRT6B, MAP2K5, TNFRSF1A, APBB1, EVC, RNLS, SPIN2B, TMEM74B, PIK3R2, DPEP1, KDM6A, GRAPL, KCNK10, AJAP1, PYGB, MYLIP, ITPKB, KRT3, ARHGEF4, ZBED2, ABHD8, TCF7, DIPK1A,
SLC13A2, RRAGC, ADGRG1, MEGF8, CHD1, MVB12B, HEG1, FOXD1, FAM193A, ATG9A, AGPAT4, WRNIP1, FMNL3, TBXA2R, CTIF, SOS2, PROZ, ZNF232, RHOF, OPLAH, GPR137, AVPI1, FAM110B, ARHGAP26, BMP2K,
RBCK1, CRYGD, OLFML1, NR1I3, RASL10A, PHLDA3, COL9A2, ZNRF4, SLC4A8, TSNAXIP1, PUM1, DNAAF1, CEMP1, SMURF2, RHBDF2, ARHGEF28, TMEM59, MTA1, DENND5B, BDKRB1, THSD4, MGAT4B, LMOD1, SYNPO2, ELMO1,
CTNS, TPPP3, ASB13, GM2A, SIPA1, MAPK8IP2, TNXB, FGF4, RASAL2, PIGV, PIGP, AKT3, GP9, NBR1, ICAM4, HMX1, ZNF423, SMIM40, PTPRU, SLC16A10, RGS17, SIRPA, CPE, IRX4, DDAH2,
RUSF1, PTPN14, ZSCAN26, USP18, ANGPT2, SPSB3, KCNMB1, LIF, APP, LHPP, ATP6V1F, CX3CR1, FGL1, PACC1, DUSP7, ARPIN-AP3S2, MAPK3, DAAM1, NFAT5, P2RX1, MUC2, ALOXE3, CAMTA2, CAPN9, ZNF362,
NME3, SIL1, STAP2, PERP, DHX32, LRFN3, TRAPPC6A, IST1, C3AR1, DNAJC6, ZBTB48, YARS2, DMTF1, IL1RAPL2, EYA1, SH2D3A, RRS1, XAF1, IFT54, RABAC1, DRD2, ADARB1, ZKSCAN3, CCKAR, FGF1,
ZFYVE9, IFI27, ABCA1, CTSD, GFOD1, G6PC2, TMEM53, EIF2S3, CLCF1, RAD52, NXPH3, VASH1, PARP12, CPLX3, MYO1D, UBTD1, ALX3, HPS1, TTBK2, GADD45B, AKIP1, NTM, RAB40B, LALBA, CDYL,
CHST5, DNAH3, NIPAL2, JCAD, SPI1, CCDC186, TBX1, MINDY2, SLITRK3, HIP1R, MATN4, CYB5R5, TP53TG5, TMEM115, DDX49, ACAN, PLA2G2E, ABCC5, UTP25, SLC6A11, SSTR5, ATXN7, FUT1, ART4, PDGFRB,
C2CD2, MAGI1, HSD17B14, SYNRG, ALAS1, RASAL1, DRAM1, LCN2, EEF2KMT, KIR2DL5A, RAMP2, SDCBP, STX8, RNF39, E2F5, OGFR, CCN2, SEMA3C, EPPK1, DNAI1, TRIM33, TSPAN15, PTPRE, EHD2, NPIPB5,
FAXDC2, SLC38A7, CLDN5, MAP7D1, MATK, RUNX1, PPT2, BICDL1, NPFFR1, ADGRD2, EXD3, EGR3, SIM1, TAF5L, LAMA5, CSRP1, ZNF768, EIF3CL, EDNRA, CCL20, CDKL3, OSGIN1, DCUN1D2, NFX1, TRAPPC9

Decreased expression (727):
KIF14, CCNB2, KIF20A, CDK1, UBE2C, CCNA2, PSRC1, PLK1, BIRC5, DLGAP5, TOP2A, PRC1, CDC20, EZH2, MYBL2, AURKA, NUSAP1, DEPDC1, DDIT4, ASPM, YKT6, CDKN3, POLE2, CDCA8, TXNDC9,
KIF4A, MAD2L1, CENPA, SUV39H1, HMMR, CEP55, FOXM1, NEK2, MRPL58, TACC3, TTK, MRPS7, NCAPH, ASF1B, STMN1, HJURP, TPX2, ANKRD10, NCAPG2, UQCR10, OIP5, SPC25, NEIL3, KIF11, TK1,
CDCA3, ANXA2, PIMREG, PARP2, HMGB2, CKAP2, JPT1, DCK, KPNA2, RPA3, NUP85, SMC4, RACGAP1, DBF4, NLRP2B, PARPBP, LBR, SPDL1, CCNB1, SPAG5, EXOSC8, PBK, HACD3, ITGAE, UFM1,
BORA, SESN1, LDHD, PMM2, PCNA, VBP1, TRIP13, OXCT1, RFC3, PSMG1, FANCI, CENPU, CDC6, GTF2A2, ZWINT, PPP2R5E, MKI67, CKS1B, ECD, PSMD14, DTYMK, ZNF274, GTPBP8, NT5DC2, VRK1,
HAT1, CDK4, GEMIN2, SNRPA1, NUP133, CCNF, CENPE, UBE2S, POLA2, UBE3C, COQ2, MLLT11, NUDT15, ERCC6L, CHEK2, GRWD1, CDC45, TP53RK, ANP32E, FBXO5, NDC80, SAE1, BAG3, GINS2, CENPN,
UBP1, GPHRA, KIF18B, ABCE1, UBR7, PSMA3, POLR1A, UNC50, USP39, HSPD1, CKS2, TROAP, ZDHHC6, TRMT5, ZWILCH, KIF15, H2AX, MOCS2, PCMT1, NOL11, EMC9, PTTG1, MBIP, RAB20, THAP11,
BUB1, AURKB, DCPH1, NDC1, ASF1A, KIF18A, DHX29, SHCBP1, S100A4, XPO1, MRPS2, RNASE7, RRM1, TIMELESS, PTCD3, NUP37, TSC22D3, NAT10, CISD1, RAB33B, TMPO, HMGN2, ITGB3BP, CADPS2, TUBA3E,
LMNB1, SLC25A46, CENPM, PCBD1, GTSE1, CD320, HSPE1, HSDL2, MCM10, KIF23, ETV1, ANAPC1, LRIG1, PEX3, ECHDC1, CCNC, UCHL5, CTNNAL1, COMMD8, FIRRM, FASTKD3, SKA1, LSM3, DNAJC9, SELENOT,
ARL6IP1, CDC25C, KIFC1, NCAPG, SMPD4, NHERF1, PLK4, SARS2, ARFGAP2, MICU2, DCPS, MRPS16, DDX39A, SNRPG, TUBA3C, TCERG1, ADI1, POLR2D, KIF2C, GOLT1B, GRB2, CHRNA5, OBI1, SEC61G, MLH1,
CEP76, NUP88, SRP54, BTBD1, GTF2E2, HMGB1, CKAP5, CSE1L, BID, PCCB, RRM2, LRRC59, NEMP1, RPL39L, MCM5, EIF5B, TMEM126B, CENPC, DGUOK, ZNHIT3, RAD51C, ATAD2, BUD23, ACAA1, SRBD1,
POLG2, CLTC, PSMB1, TUBG1, SRSF2, NUP107, DIRAS3, ATP6V0B, KCTD2, MOB4, SKIC8, DPM1, SDHB, LANCL2, PGM1, PIAS3, RGS2, MED28, P2RY2, DNA2, KANSL2, TRAPPC4, MCM6, GYS1, C1GALT1C1,
SLC25A2, SEC24C, SCFD1, REV1, HMGN1, RPAP3, NPR2, SAP130, ORMDL2, PTGES3, RAB27A, KHDC4, FEN1, CENPI, SRSF3, H2AZ1, TWF1, UBE2V2, RPS5, OXSM, SNRPA, NIF3L1, DAZAP1, SEC13, DONSON,
IARS1, ZMYM1, SUPT16H, NCBP2, B4GAT1, HSPA14, POLR3K, PSMB3, PSMD13, CBR3, MCTS1, NCBP1, TMCO1, BZW1, IMP4, MRPL3, PSMD12, IDH3A, RCAN2, CENPX, S100A2, PIK3R3, MCRS1, TRIM28, ASDURF,
U2AF2, PADI3, GSTT1, PRPF4, PROSER1, JMJD7, SPPL2A, GINS1, MARCHF7, PSMD2, IDE, PFN1, RBM14-RBM4, TRA2B, DNAJC15, FRG1, PSMD1, METTL17, TUBA4A, KDM3A, PPP1R2, ATG5, SF3B5, MAPK9, SLC35F2,
NAT9, ELAVL1, ATP5MC3, ARHGAP11A, DNM1L, CENPS-CORT, PDCD2, INSIG1, IL13RA2, SUB1, COX6A2, HEATR3, LOC128966597, UGGT1, PISD, PMF1-BGLAP, DPY19L1, GPN3, SUCLA2, LIPT1, RUVBL2, PPARG, ELP5, TUBA1C, SNUPN,
ECT2, CCT7, SIVA1, AIMP1, COX17, RAN, ALG5, MRPL19, SERP1, DDB2, ANAPC15, IARS2, HEATR1, TOMM6, TMX1, CENPF, METTL4, TDP1, PLOD1, PGAM4, AP2S1, PRPF19, RHOBTB3, SEC23A, MAK16,
TUBA1B, SPTLC1, NDUFB3, PRPF31, GYG1, LSM5, POLR2K, LRRC40, PSMC4, RAB5C, SRP9, NME1, GALE, RINT1, PSMD8, ALDH7A1, NAXD, MIS18A, NUP205, MRPL17, BRCA1, LACTB2, COMMD10, PSIP1, RNF167,
SSR2, PPA2, YAF2, GTF3C3, CHEK1, SS18L2, ZNF226, LARP4, MIS12, RPN2, PSMB6, NGRN, ADAMTS3, MARS1, NUP43, DNAJC10, NAP1L2, CHCHD2, PIBF1, ATG3, NNT, MRPL35, FASTKD1, BCL7B, TAF15,
POLE3, POP5, WDR12, PSMD3, COASY, MRPL42, SAP30, GFPT1, GCA, GPSM2, NFKBIB, APOBEC3A_B, PSPH, EPHA4, KPNA3, FAM168B, SEPTIN7, SRPRB, PHGDH, PGC, INPP5F, CHAF1B, HDAC2, MRPL9, CDK6,
GRB14, CMTM6, TMEM38B, USP1, SLIRP, IMMT, TMED10, MGP, EPHX3, PSMA4, NCKAP1, ZNF83, PAXIP1, MGST2, USPL1, CTR9, SEPTIN9, C1QBP, ANXA7, FASN, MED21, CD302, MRPS35, GGH, LTN1,
BCAP29, SSBP1, ARMCX5, NUP93, PRUNE1, MDH1, UBXN8, STIL, AKAP11, KDM1A, UBE2N, MRPL49, DPAGT1, COPS4, NAA15, TMEM106C, THYN1, CDC23, PGRMC1, SNRPD2, PFN2, DCP2, EIF4E, RMI1, CCT5,
DNMT1, KIF20B, FKBP3, SNRNP25, PPP2R3C, BNIP2, RTRAF, CCT4, GDE1, PSMD6, NCAPD3, TMSB4X, CHD8, ARGLU1, ETFB, IDI1, CYCS, FKBP11, XRCC5, YME1L1, RWDD2B, HOXB6, NAA16, AAR2, LSM2,
COMMD1, PMPCA, FNDC3A, RPS7, DSN1, BLM, PCLAF, PSME2, NDUFAB1, ABITRAM, CDK2, SDHC, EAPP, DSCC1, ATP5PD, SPOUT1, GSTM5, GLB1, ANKRD49, CBX3, RFC2, STARD7, PRCP, PMS1, ERH,
ARF5, SUMF2, RCBTB1, CDC7, TIMM23, NAA35, PSMG2, NOC2L, ZNF143, COIL, KRT10, SERPINH1, MLEC, PDE1A, MTREX, MNAT1, AZIN2, VPS45, CAPZA2, DCXR, FAM111A, MRPL39, CCT6A, RNF4, ATP5MC1,
GUF1, NMT1, GPS1, DFFB, BAG2, SETMAR, EMC6, CEP43, HAUS4, MRGBP, ILF2, NDUFS1, AASS, CAPRIN1, LSM4, PRR15L, UBA2, MKRN2, GOLM1, SELENOF, PIR, CDT1, CCT3, SLC39A1, NUP54,
EIF4A3, TMEM101, RYR1, EIF5, CPNE3, CCDC47, MRPL16, RAD23B, PSME3, MRPL46, NDFIP1, RPS26, ATP5PO, EXOSC9, RNPS1, WDR62, U2SURP, TSPAN13, CUL1, YEATS4, SFTPD, HIBCH, AMDHD2, HPRT1, POT1,
SACM1L, SCML1, RFC4, TSPAN6, MYG1, MTMR6, ZNF432, KCTD11, GNB5, TMEM243, ANAPC10, SUPT20H, CCL18, SNRPB2, KLHL7, SLC35A5, CGRRF1, XRCC6, CDC42EP4, LRRC17, SSX4B, TOP2B, MTCH2, SMAP1, TFB1M,
THAP10, SMARCE1, TFAM, SPCS3, SMC5, CCT8, CTSH, PAGR1, MAPKAPK3, HSPH1, SRSF1, CDH18, MAP3K6, COX11, HAUS7, MAGED4B, ALDH3A1, TIA1, UCHL3, NXT2, PTS, PRMT3, SEC61B, NDUFB2, IPCEF1,
FKBP10, SIAH2, TFB2M, LIN7C, GRPEL1, WDR1, TMEM168, NSF, GGCX, TOPBP1, PLS1, CHPT1, PROCR, RAP1GDS1, MRPS34, LGR4, HSPB1, IPO4, IRAK4, MFN1, PLEKHJ1, NLGN4X, TUBB4B, ABHD10, BCLAF1,
ENOPH1, TRAPPC3
